Calcipotriol
Homo sapiens, Harmonizome dataset DeepCoverMOA Drug Mechanisms of Action

A seco-cholestane that has formula C27H40O3. (Chemical Entities of Biological Interest Ontology, CHEBI_50749)

Link: https://pubchem.ncbi.nlm.nih.gov/compound/5288783
Set type: drug perturbation
Association: gene-small molecule associations by differential expression of gene following small molecule perturbation
Measurement: protein expression by mass spectrometry

High expression (97):
- CYP24A1 (cytochrome P450 family 24 subfamily A member 1)
- GEM (GTP binding protein overexpressed in skeletal muscle)
- VDR (vitamin D receptor)
- CRYBG2 (crystallin beta-gamma domain containing 2)
- KLK6 (kallikrein related peptidase 6)
- KLK7 (kallikrein related peptidase 7)
- EFL1 (elongation factor like GTPase 1)
- RPL31 (ribosomal protein L31)
- DNAH12 (dynein axonemal heavy chain 12)
- SEMA3B (semaphorin 3B)
- ABCB1 (ATP binding cassette subfamily B member 1)
- CALB2 (calbindin 2)
- FOSL2 (FOS like 2, AP-1 transcription factor subunit)
- UPP1 (uridine phosphorylase 1)
- GDF15 (growth differentiation factor 15)
- FBLIM1 (filamin binding LIM protein 1)
- SPTA1 (spectrin alpha, erythrocytic 1)
- TIMM13 (translocase of inner mitochondrial membrane 13)
- MACIR (macrophage immunometabolism regulator)
- ZFP36 (ZFP36 zinc finger CCCH-type)
- RFFL (ring finger and FYVE like domain containing E3 ubiquitin protein ligase)
- ZMYM5 (zinc finger MYM-type containing 5)
- CRLF1 (cytokine receptor like factor 1)
- PIP (prolactin induced protein)
- DOCK11 (dedicator of cytokinesis 11)
- SERPINB1 (serpin family B member 1)
- CEBPB (CCAAT enhancer binding protein beta)
- RBX1 (ring-box 1)
- GEMIN7 (gem nuclear organelle associated protein 7)
- TM7SF3 (transmembrane 7 superfamily member 3)
- ALYREF (Aly/REF export factor)
- CLTA (clathrin light chain A)
- TIMP2 (TIMP metallopeptidase inhibitor 2)
- PLEKHG1 (pleckstrin homology and RhoGEF domain containing G1)
- SLC30A6 (solute carrier family 30 member 6)
- ADIRF (adipogenesis regulatory factor)
- JPT1 (Jupiter microtubule associated homolog 1)
- PGPEP1 (pyroglutamyl-peptidase I)
- CALM2 (calmodulin 2)
- NUDC (nuclear distribution C, dynein complex regulator)
- CDH1 (cadherin 1)
- JUNB (JunB proto-oncogene, AP-1 transcription factor subunit)
- TNFRSF1A (TNF receptor superfamily member 1A)
- STMN1 (stathmin 1)
- NHSL1 (NHS like 1)
- RPE (ribulose-5-phosphate-3-epimerase)
- TNFRSF6B (TNF receptor superfamily member 6b)
- BRD8 (bromodomain containing 8)
- CREB3L2 (cAMP responsive element binding protein 3 like 2)
- USP33 (ubiquitin specific peptidase 33)
- SP140 (SP140 nuclear body protein)
- PROSER3 (proline and serine rich 3)
- C6orf62 (chromosome 6 open reading frame 62)
- CYP51A1 (cytochrome P450 family 51 subfamily A member 1)
- PKHD1 (PKHD1 ciliary IPT domain containing fibrocystin/polyductin)
- RPLP1 (ribosomal protein lateral stalk subunit P1)
- POLR2M (RNA polymerase II subunit M)
- FDX1 (ferredoxin 1)
- FAT2 (FAT atypical cadherin 2)
- LYPD3 (LY6/PLAUR domain containing 3)
- DCTPP1 (dCTP pyrophosphatase 1)
- HES1 (hes family bHLH transcription factor 1)
- AKAP12 (A-kinase anchoring protein 12)
- PRKCE (protein kinase C epsilon)
- HOXB9 (homeobox B9)
- SDC1 (syndecan 1)
- TPM4 (tropomyosin 4)
- CREBZF (CREB/ATF bZIP transcription factor)
- LSM5 (LSM5 homolog, U6 small nuclear RNA and mRNA degradation associated)
- ALG10B (ALG10 alpha-1,2-glucosyltransferase B)
- RGN (regucalcin)
- AAMDC (adipogenesis associated Mth938 domain containing)
- TM2D3 (TM2 domain containing 3)
- KIF1B (kinesin family member 1B)
- ZNF503 (zinc finger protein 503)
- HINT2 (histidine triad nucleotide binding protein 2)
- MELTF (melanotransferrin)
- HAPLN3 (hyaluronan and proteoglycan link protein 3)
- FGFRL1 (fibroblast growth factor receptor like 1)
- TINAGL1 (tubulointerstitial nephritis antigen like 1)
- HHEX (hematopoietically expressed homeobox)
- DNPEP (aspartyl aminopeptidase)
- GTSF1 (gametocyte specific factor 1)
- ZNF485 (zinc finger protein 485)
- CENATAC (centrosomal AT-AC splicing factor)
- C2CD4C (C2 calcium dependent domain containing 4C)
- ACTG1 (actin gamma 1)
- ARSG (arylsulfatase G)
- GRK5 (G protein-coupled receptor kinase 5)
- DOLPP1 (dolichyldiphosphatase 1)
- ENO1 (enolase 1)
- CUEDC2 (CUE domain containing 2)
- ERH (ERH mRNA splicing and mitosis factor)
- HAPSTR1 (HUWE1 associated protein modifying stress responses)
- CSTF2 (cleavage stimulation factor subunit 2)
- C18orf32 (chromosome 18 open reading frame 32)
- JDP2 (Jun dimerization protein 2)

Low expression (100):
- TRIM29 (tripartite motif containing 29)
- DNAH5 (dynein axonemal heavy chain 5)
- ABCA13 (ATP binding cassette subfamily A member 13)
- WWC3 (WWC family member 3)
- KMT2B (lysine methyltransferase 2B)
- FBN3 (fibrillin 3)
- PIGH (phosphatidylinositol glycan anchor biosynthesis class H)
- TTLL4 (tubulin tyrosine ligase like 4)
- VAV1 (vav guanine nucleotide exchange factor 1)
- TMUB2 (transmembrane and ubiquitin like domain containing 2)
- ZNF414 (zinc finger protein 414)
- NR1D2 (nuclear receptor subfamily 1 group D member 2)
- DAD1 (defender against cell death 1)
- TRIM62 (tripartite motif containing 62)
- FGFBP1 (fibroblast growth factor binding protein 1)
- TRMT2B (tRNA methyltransferase 2B)
- HPS4 (HPS4 biogenesis of lysosomal organelles complex 3 subunit 2)
- COQ10B (coenzyme Q10B)
- DDTL (D-dopachrome tautomerase like)
- ZNF431 (zinc finger protein 431)
- LIN7A (lin-7 cell polarity scaffold A)
- APOBEC3F (apolipoprotein B mRNA editing enzyme catalytic subunit 3F)
- CLN3 (CLN3 lysosomal/endosomal transmembrane protein, battenin)
- FBXW4 (F-box and WD repeat domain containing 4)
- ADCY5 (adenylate cyclase 5)
- NR1H2 (nuclear receptor subfamily 1 group H member 2)
- STK17B (serine/threonine kinase 17b)
- PPTC7 (protein phosphatase targeting COQ7)
- NEDD8 (NEDD8 ubiquitin like modifier)
- RFNG (RFNG O-fucosylpeptide 3-beta-N-acetylglucosaminyltransferase)
- GNG5 (G protein subunit gamma 5)
- KMT2C (lysine methyltransferase 2C)
- ADAMTS14 (ADAM metallopeptidase with thrombospondin type 1 motif 14)
- CHCHD6 (coiled-coil-helix-coiled-coil-helix domain containing 6)
- HLA-B (major histocompatibility complex, class I, B)
- ING2 (inhibitor of growth family member 2)
- MYH7 (myosin heavy chain 7)
- KRT8 (keratin 8)
- RNF141 (ring finger protein 141)
- PKM (pyruvate kinase M1/2)
- CILP2 (cartilage intermediate layer protein 2)
- AREL1 (apoptosis resistant E3 ubiquitin protein ligase 1)
- TCP11L1 (t-complex 11 like 1)
- TMT1A (thiol methyltransferase 1A)
- POMP (proteasome maturation protein)
- PBX3 (PBX homeobox 3)
- RARG (retinoic acid receptor gamma)
- MARK4 (microtubule affinity regulating kinase 4)
- CBR3 (carbonyl reductase 3)
- MICOS10 (mitochondrial contact site and cristae organizing system subunit 10)
- ATP2C2 (ATPase secretory pathway Ca2+ transporting 2)
- GVINP1 (GTPase, very large interferon inducible pseudogene 1)
- GAB1 (GRB2 associated binding protein 1)
- UBTD1 (ubiquitin domain containing 1)
- KLHDC8B (kelch domain containing 8B)
- GNB1 (G protein subunit beta 1)
- DGKE (diacylglycerol kinase epsilon)
- PRKD3 (protein kinase D3)
- HMGN4 (high mobility group nucleosomal binding domain 4)
- MAP3K12 (mitogen-activated protein kinase kinase kinase 12)
- SPEG (striated muscle enriched protein kinase)
- ADAM19 (ADAM metallopeptidase domain 19)
- ANKS6 (ankyrin repeat and sterile alpha motif domain containing 6)
- KCNK5 (potassium two pore domain channel subfamily K member 5)
- HNRNPK (heterogeneous nuclear ribonucleoprotein K)
- EPB41L4B (erythrocyte membrane protein band 4.1 like 4B)
- MSX1 (msh homeobox 1)
- MYT1 (myelin transcription factor 1)
- CDKN1A (cyclin dependent kinase inhibitor 1A)
- ATXN1L (ataxin 1 like)
- GNAI1 (G protein subunit alpha i1)
- SLC1A3 (solute carrier family 1 member 3)
- TBC1D32 (TBC1 domain family member 32)
- CXXC5 (CXXC finger protein 5)
- SPPL2A (signal peptide peptidase like 2A)
- JAG1 (jagged canonical Notch ligand 1)
- SUSD2 (sushi domain containing 2)
- ASXL2 (ASXL transcriptional regulator 2)
- ALDH1A1 (aldehyde dehydrogenase 1 family member A1)
- PRXL2C (peroxiredoxin like 2C)
- AEBP2 (AE binding protein 2)
- YIF1B (Yip1 interacting factor homolog B, membrane trafficking protein)
- H2AC21 (H2A clustered histone 21)
- MFAP3L (microfibril associated protein 3 like)
- ZNF587 (zinc finger protein 587)
- PET100 (PET100 cytochrome c oxidase chaperone)
- MCRIP2 (MAPK regulated corepressor interacting protein 2)
- PPP2R5C (protein phosphatase 2 regulatory subunit B'gamma)
- ZNF729 (zinc finger protein 729)
- NECTIN3 (nectin cell adhesion molecule 3)
- GNAI2 (G protein subunit alpha i2)
- TMEM183BP (transmembrane protein 183B, pseudogene)
- FBXO33 (F-box protein 33)
- SLC2A1 (solute carrier family 2 member 1)
- FKBP1A (FKBP prolyl isomerase 1A)
- ATP6V1E1 (ATPase H+ transporting V1 subunit E1)
- GLUL (glutamate-ammonia ligase)
- FAM171A1 (family with sequence similarity 171 member A1)
- MFAP3 (microfibril associated protein 3)
- FHL1 (four and a half LIM domains 1)
